# Didanosine-500 uM in DMSO-Rat-Primary rat hepatocytes-1d

Organism: Rattus norvegicus
Source: Enrichr library DrugMatrix
Set type: genes differentially expressed in rat or human cells and tissues after a compound
Resource: https://ntp.niehs.nih.gov/drugmatrix/

Up-regulated or higher (339):
Ostf1, Ppm1a, Atp6v0b, Mrto4, Skic8, Rab5if, Eef2, Cox17, Rps5, Urm1, P4hb, Npc2, Cstb, Psmd2, Prdx1, Serpina3m, Gars1, Lrrfip2, Puf60, Azgp1, Tmem128, Isg20l1, Sec11a, Fam120a, Tomm22,
Plekhb2, Eif2b3, Ddx50, Ndrg1, P4ha2, Atp6ap2, Gchfr, Coq8b, Arih1, Purb, Kti12, Gclc, Nsun2, Dgat2, Stk10, Clu, Pgam1, Ppp2cb, Tecpr1, Myo9b, Sqor, Sft2d2, Ninj1, Wbp2, Gabarap,
Ca2, Cox5a, Tpt1, Psmd5, Tmem50a, Ccdc43, Bri3, Grn, Npm1, Rraga, Psme3, Ndufb8, Eif2s1, Rpl6, Bsg, Snapin, Rpl39, Rpl12, Cdv3l1, Ppp4r3a, Reep6, Psmb4, Hadhb, Ubr7, Snx3,
Emc3, Ethe1, Mrps18b, Tceal9, Atp6v1c1, Cryab, Odc1, Pigu, Tnfrsf12a, Cybc1, Atp5mc1, Exosc4, Ptgr1, Ciapin1, C13h1orf115, Sms, Psma1, Ephx1, Map2k1, Slc3a2, Med10, Psmc4, Psma2, Skap2, Rps10,
Ints14, Atp6v1h, Nlgn2, Plbd2, Rbpms2, Rhog, Prdx2, RGD1565157, Abcf1, Stbd1, Ndufb11, Cavin3, Sft2d1, Acta2, Tes, Gsta3, Shmt2, Rrp7a, Jtb, LOC120101643, Taldo1, Acsl4, Mgmt, Adm, Rexo2,
LOC312678, Eif4ebp1, Cox7a2l, Septin2, Park7, Ran, Pmm2, Trak2, UGT1A6, Echdc2, Wfdc2, Pgk1, Gadd45gip1, Cyp51, Atp5po, Sc5d, Plin3, Ccdc28a, Hmox1, Fnbp4, Gpnmb, Grpel1, Degs1, Rpl29, Trir,
Uqcc2, Mrpl21, Tmed2, Slc48a1, Bax, Fez2, Eif4e2, Eef1g, Psmg1, Hbs1l, Atp5f1d, Xylb, Avpr1a, Nr0b2, Arpc1a, Hspa5, Gpm6a, Eif2s2, Dusp2, Rnh1, Tle5, Cyp2e1, Apoa2, Wdr36, Clta,
Acaa1b, Xpo1, Lgals3, Mrpl28, Creld2, Rnf130, Hspa8, Guk1, Alb, Psmb7, Fmo5, Mif, Ccdc17, Scp2, Stip1, Mrpl9, Gclm, Psenen, Agt, Slc19a1, Adh1c, Ccng1, Tprg1l, Cdc42, Papss2,
Cnppd1, Pts, Bcap31, Rnasek, Klc1, Chd7, Nme2, Nupr1, Arpc1b, Gsr, Eif3g, Tars1, Apoa5, Eif5, Ddx39a, Fam162a, Ugp2, Gbe1, Oser1, Spns1, Slpi, Egln1, Creg1, Wdr83os, Anapc11,
Lamp1, Sdf2l1, Gpx2, Vps29, Nsmce1, Epcam, Slc6a18, Rpl32, Cisd1, Hspb8, Timcc, Orm1, Commd8, Ppp1ca, Txndc12, Psmb3, C1qbp, Pecr, Fam32a, C1s, Man2a1, Man2c1, Dnajc3, Zfp36l1, Mtus1,
Gspt1, Capg, Pelo, Raly, Slc35b3, Tardbp, Cops9, Fbxl5, Pgap6, Pttg1ip, Anxa5, Maml3, Atp5mc2, Rnaset2, Psmc1, Ctsl, Cr1l, Psmd13, Pnp, Nop53, Tpm4, Tspan31, Ssr2, Btf3, Fkbp1a,
Cdipt, Srxn1, Trpm7, Cisd3, Bloc1s2, Prph, Etf1, Akr1a1, Cycs, Fkbp11, Secisbp2l, Cdc50a, Akr1b15, Apcs, Sigmar1, Coa5, Glb1, Hspe1, Sdhb, Higd2a, Yipf5, Csgalnact2, S100a16, Cand1, Msmo1,
Rack1, Ppif, Cd63, Psmb2, RGD1561181, Micos10, Acot13, Abhd17c, Fam216a, Trappc1, Adsl, Polr2g, Tmem248, Rpl10, Cuta, Glmp, Stx4, Lamtor1, Tmbim6, Bnip3l, Isyna1, Rmi1, Ankrd13c, Plec, Ube2z,
Cox7b, Pdk1, Itm2c, HSD3B, Gsta2, Serpina10, Ctsd, Paics, Tmed10, Cnn2, Rab11a, Ppa1, Dnase2b, Osbpl9

Down-regulated or lower (261):
Abhd2, Acadl, Acadm, Acads, Ace, Acsl1, Acta1, Adam15, Adtrp, Agrn, Akr1c14, Akr7a3, Aldh3a2, Anp32a, Apoa1, Apoc1, Apoe, Araf, Arf4, Arhgap8, Arl6ip5, Asgr1, Atp5f1a, Atp5mc3, Baat,
Bag3, Btbd2, Bzw1, C2, C3, C4bpa, C4bpb, C9, Ca3, Canx, Ccl2, Ccn2, Cd276, Cd2ap, Cd302, Cdh1, Cdh17, Cebpd, Cfi, Cfl1, Chmp5, Chmp6, Churc1, Cidea, Clcc1,
Clns1a, Cnp, Cog2, Col18a1, Cops6, Cp, Cpb2, Cth, Ctnnal1, Ctsc, Cxcl1, Cxcl11, Cxcl16, Cxcl9, Cxxc5, Cyb5a, Cyp1a2, Cyp2c22, Ddi2, Ddx42, Dis3l, Dnpep, Dpyd, Dus1l, Dusp3,
Dusp7, Enc1, Ergic1, Esd, F10, F5, Fam107b, Fat1, Fetub, Flna, Fth1, Gc, Gda, Glod5, Glul, Gpx3, Grhpr, Gstp1, Gypc, Hadh, Hao2, Havcr1, Hmga2, Hmgn1, Hnrnpm,
Hp, Hp1bp3, Hprt1, Hrg, Hsd17b6, Ibsp, Insig2, Irf7, Itih3, Itih4, Kdelr1, Klf6, Kmt5a, Kmt5c, Lcat, Lcn2, Ldha, Ldhd, LOC100910973, Lrrc42, Lsr, Lurap1l, Lypla2, Mal2, Manba,
Maob, Map2k5, Marcksl1, Mbd3, Mfn2, Mgat3, Mgst1, Mpc1, Mrpl53, Msrb1, Mterf4, Mtmr11, Mtpn, Mxd4, Myadm, Nae1, Nap1l4, Nedd8, Nfe2l2, Nipsnap3a, Nme1, Nme3, Nrep, Nudt21, Oas1k,
Osgin1, Pabir1, Pah, Palm2akap2, Pdlim1, Pgrmc1, Phb2, Pigr, Pkp2, Plpp2, Polr3a, Pon1, Pon2, Popdc2, Ppfibp1, Ppp2ca, Prkci, Prr13, Psma5, Psma6, Psmb10, Psmd6, Psme1, Psme2, Ptpn21,
Ptprj, Pyroxd2, Rarres2, Rbm10, Rbp1, Rcl1, Resf1, Rhoa, Rhoc, Rnase4, Rnls, Rpl23, Rps11, Rps15, Rps20, Rps3a, Rps8, Sdhd, Selenbp1, Selenof, Selenop, Serpina3c, Serpina3n, Serpinb9, Serping1,
Sert1, Shfl, Slc22a18, Slc27a2, Slc40a1, Slc4a4, Smad5, Snrpel1, Snw1, Sod2, Sorbs1, Sorbs2, Sox4, Spp2, Srsf11, Stap2, Stat3, Stk38, Stmn1, Sult1a1, Sumo3, Swi5, Tacr1, Tagln, Tagln2,
Tcea3, Tcp1, Tfam, Tfrc, Thada, Tm4sf4, Tmed9, Tmem147, Tmem150a, Tmem176a, Tmem256, Tmod3, Tram1, Tsen34, Tsku, Tspan3, Ttc1, Ttyh3, Tubb4b, Tubb5, Txn1, Uba2, Ube2g2, Ube2j2, Ube2l6,
Ubl3, Ugdh, Ugt2b15, Upb1, Usp18, Vdac2, Vtn, Ybx3, Ythdf3, Ywhah, Zfhx4
